CPC020 MCF7 24H-vorinostat-10.0
Homo sapiens, Enrichr library LINCS L1000 Chem Pert

Set type: genes differentially expressed after treatment with a drug or compound
Resource: https://clue.io/

Up-regulated or higher (181):
AASS, ABCC3, ABCC6, ABCF3, ABI2, ABR, ACOX3, ADA, ADAM17, ADCYAP1, ADIPOR1, ADRA1A, ADSL, AKAP9, AKR1C2, AKR7A2, ALDH3A2, ANGPTL2, ANK1, ANXA9, AOX1, APBA1, APIP, APOE, APOOL,
ARHGAP11A, ARHGAP12, ARHGAP19, ARHGDIA, ARID1A, ATP5MJ, ATP6V0A2, ATP6V0E1, ATRX, AURKA, AVP, BAP1, BASP1, BAX, BDH2, BHMT2, BIRC2, C2CD2L, CACNA1D, CACNA1F, CALU, CAMK2B, CAPN1, CCDC144A, CCKBR,
CCNA1, CCNA2, CCND2, CCR9, CD3E, CDKN2A, CEP68, CFH, CHD5, CLASP2, CLCN7, CLU, CNPPD1, COL1A1, COPS7B, COPS8, CRH, CRISP1, CRYGB, CRYGC, CTAGE11P, CTSS, CXCR6, DCUN1D4, DDX52,
DHRS12, DKFZP434A062, DKK3, DNAJC15, DPM2, DPT, DR1, DSG2, DST, DTL, DUSP22, EDEM3, EEF1D, EI24, ELP4, EN2, ENSA, ETV2, FAM234B, FAS, FBXO24, FOXO4, FRS2, FSHB, GADD45A,
GALR2, GHR, GK, GNAI3, GRK6, GSTM1, GTF2H3, GUCY1B2, H2AX, HAB1, HCG4B, HIC2, HMGXB4, HNRNPL, IFT122, IGF1R, IKBKB, IL16, IL17RC, IL25, ITGA2, KAT8, KATNA1, KAZN, KCNF1,
KDM4C, KDM6A, KYAT3, LAMA1, LEPR, LHX3, LIG3, MACO1, MAP3K4, MIA2, NABP2, NFIB, NOP14-AS1, NOTCH1, NOX4, NOX5, NPAS2, NR2F6, NTRK2, NUSAP1, PACSIN3, PAGR1, PDE3B, PID1, PIN1P1,
PKP3, PLS1, PNP, PPP1R3D, PPP6R1, PTK2B, PTPRC, RAB3GAP2, RASA1, RELB, RMC1, SLC17A7, SLCO5A1, SMC1A, SNX6, SPP1, SRCAP, SYNGR3, SYTL2, TBC1D9B, TCP10L3, TCP11L1, VCAM1, VWA7, WASHC3,
XK, ZC3H7B, ZWILCH, ZWINT, ZXDB, ZXDC

Down-regulated or lower (191):
TBC1D16, MRPL19, CTRL, DHTKD1, ZRSR2, GUCY1A2, ARHGAP25, ATP9A, ZPBP, TCF3, DMP1, ZNHIT1, GABRR2, ACTB, ARHGEF17, SLF2, DGCR6L, CABIN1, USP14, ATP6V1D, COL5A1, CROCC, CDKL5, SHB, FBLN2,
ADGRB1, CRB1, FRAT2, CD244, APAF1, GLRX3, CGA, CLPP, CD3G, ADGRE3, DEGS1, HNRNPC, AMD1, HLA-DRA, URI1, GPATCH3, CADM4, ASGR1, BAZ2A, DNAJC4, EFCAB14, BLK, ZNF84, SMNDC1, GPR25,
BCL6, DSP, RPN1, ABHD17A, OPLAH, GPR161, ACRV1, DAXX, ADCY2, ARID4B, EBP, CD44, GABBR2, AKR1C1, GMIP, P2RY13, CYP1A1, ZSCAN12, TUBB6, ADCY1, DIPK2B, BLCAP, MOG, OXCT1, GLOD4,
SLC25A46, ARHGDIB, DIMT1, ABHD4, TAF6, DTNA, FBRS, CASP10, ELK4, ZC2HC1C, CALY, CD74, POLR1HASP, ANKHD1, ZYX, TOP2A, DTX3, CACNG2, ZSCAN16, C2CD2, ASPN, BABAM2, ANXA2, JPT2, DUSP3,
LSR, AMH, ZNF93, CRYZ, FGF18, FBXO11, ANXA5, DCAKD, EED, DCAF8, RFX5, CDC14A, CD47, COA1, GCNT1, CSPG5, IL1A, CNTN2, FTCD, PSME2, ASB1, GNPAT, BAHD1, HROB, ATP2C1,
CLTB, FPGT, AGK, DSCC1, ELMO1, ACTR5, AGER, CES3, ATP2A3, ARSB, AARSD1, ATP5MG, ZNRF4, NUDT21, ADAM5, JMJD6, BSPRY, EPS8L3, CHD3, AASDHPPT, CLINT1, MNAT1, ZNF839, BTN3A1, ASAH1,
CCHCR1, TCERG1, ARHGAP35, GK, CLPTM1, CCNH, CD84, DNAH17, GAPDH, NPAS2, PUM2, CLCA1, APPBP2, DPP6, STAT5B, POP4, FUBP1, ATG2B, FKBP4, GFI1B, FGFR2, HLA-DMA, B3GALT1, TRAPPC6A, HCG4,
ZP2, FZD1, ADAM12, FERMT2, UTP25, GGCX, ZZEF1, BAD, ATRX, CLIC3, LINC01565, TIMM17B, MYL9, ASMT, MYO1F, ARL6IP4
